Organism: Homo sapiens
Source: Enrichr library LINCS L1000 Chem Pert
Set type: genes differentially expressed after treatment with a drug or compound
Resource: https://clue.io/

Up-regulated or higher (154):
ACTL7A, ADCY9, AFF1, ANGPT2, APEH, APOF, ARHGAP12, ARSD, ASAP2, BAG3, BCKDHB, BTBD7, C2CD5, CACNA1I, CALU, CALY, CCND2, CDC14B, CDH3, CEP104, CEP76, CHAC1, CHRDL1, CLCNKB, COCH,
COPS7B, COPS8, COX7A2, CRYGA, CRYGB, CRYGC, CTSE, CTSL, CTSS, CYCS, CYP1A2, CYP2E1, CYP2R1, DCAF11, DDX60, DEFB1, DMP1, DPF2, DSG2, FBXO24, GNA15, GNB5, GPRASP3, GRIN1, GYG2,
HERC2P3, HTR3A, HTR5A, HUNK, HUS1, IDUA, IFT122, IGFALS, IL12A, IL16, INPP5B, INTS9, IQCH, ISYNA1, ITGA4, ITSN2, JMJD7, KAT8, KAZN, KCNK5, KCNQ2, KCNS3, KDM4A, KDM4B, KERA,
KIF17, KRT31, KRT4, L1CAM, LEPR, LGR5, LHCGR, MAP2K2, MEAK7, MEIS3P1, MFNG, MLEC, MPZL1, MSX1, MTA1, MTERF4, MTMR7, NAXD, NBR1, NCR1, NCR3, NEUROG3, NOTCH1, NOX4, NPAS2,
NPEPL1, NPHS1, NPTN, NR4A1, NTRK2, NUBP2, OGFOD1, OLFML1, PAFAH1B3, PATJ, PDGFRA, PDLIM4, PGAM1, PLPBP, PODNL1, POLR2I, POU3F2, PPP1CA, PPP1R14B, PPP2R5D, PREPL, PRR14L, PSG3, PSMD10, PTN,
PTPN13, RAD50, REEP4, RFC5, RHOV, RPA1, RREB1, SERPINA6, SIGLEC8, SNAP25, SPICE1, SPIDR, ST6GAL1, SYNRG, TAPBPL, TAX1BP1, TCF12, TCP11L1, TG, TGM2, TJAP1, TM4SF1, TRAM2, UBR7, WNT7A,
WSB1, YRDC, ZNF132, ZNF329

Down-regulated or lower (58):
- ACSBG1 (acyl-CoA synthetase bubblegum family member 1)
- ADCY2 (adenylate cyclase 2)
- ADRB3 (adrenoceptor beta 3)
- AP3D1 (adaptor related protein complex 3 subunit delta 1)
- ARHGAP15 (Rho GTPase activating protein 15)
- B3GALT1 (beta-1,3-galactosyltransferase 1)
- BICC1 (BicC family RNA binding protein 1)
- BMP2K (BMP2 inducible kinase)
- BRD4 (bromodomain containing 4)
- BRD7 (bromodomain containing 7)
- BTF3 (basic transcription factor 3)
- CALM1 (calmodulin 1)
- CARHSP1 (calcium regulated heat stable protein 1)
- CBL (Cbl proto-oncogene)
- CD58 (CD58 molecule)
- CEACAM1 (CEA cell adhesion molecule 1)
- CELA2B (chymotrypsin like elastase 2B)
- CENPM (centromere protein M)
- CEP85 (centrosomal protein 85)
- CHRNB1 (cholinergic receptor nicotinic beta 1 subunit)
- CIB2 (calcium and integrin binding family member 2)
- CLDN7 (claudin 7)
- CPS1 (carbamoyl-phosphate synthase 1)
- CPS1-IT1 (CPS1 intronic transcript 1)
- CREBBP (CREB binding lysine acetyltransferase)
- CRLF2 (cytokine receptor like factor 2)
- CROCC (ciliary rootlet coiled-coil, rootletin)
- CSH1 (chorionic somatomammotropin hormone 1)
- DEPDC1 (DEP domain containing 1)
- DNAAF2 (dynein axonemal assembly factor 2)
- DUSP22 (dual specificity phosphatase 22)
- DYNLT1 (dynein light chain Tctex-type 1)
- EED (embryonic ectoderm development)
- EHMT1 (euchromatic histone lysine methyltransferase 1)
- FOXO4 (forkhead box O4)
- FSTL3 (follistatin like 3)
- GPATCH8 (G-patch domain containing 8)
- HEG1 (heart development protein with EGF like domains 1)
- HLA-DMA (major histocompatibility complex, class II, DM alpha)
- HLA-DRA (major histocompatibility complex, class II, DR alpha)
- HMG20B (high mobility group 20B)
- KCNK10 (potassium two pore domain channel subfamily K member 10)
- KIF14 (kinesin family member 14)
- MAB21L4 (mab-21 like 4)
- MELK (maternal embryonic leucine zipper kinase)
- NOP14-AS1 (NOP14 antisense RNA 1)
- NTRK2 (neurotrophic receptor tyrosine kinase 2)
- PPP1R17 (protein phosphatase 1 regulatory subunit 17)
- R3HDM4 (R3H domain containing 4)
- REX1BD (required for excision 1-B domain containing)
- RTN2 (reticulon 2)
- TOP2A (DNA topoisomerase II alpha)
- UBE3C (ubiquitin protein ligase E3C)
- ZNF783 (zinc finger protein 783)
- ZNF79 (zinc finger protein 79)
- ZNHIT2 (zinc finger HIT-type containing 2)
- ZNHIT6 (zinc finger HIT-type containing 6)
- ZSCAN12 (zinc finger and SCAN domain containing 12)

Set: CPC003 HA1E 6H-norcyclobenzaprine-10.0
